# CPC006 VCAP 24H-ku 0060648 trihydrochloride-10.0

Organism: Homo sapiens
Source: Enrichr library LINCS L1000 Chem Pert
Set type: genes differentially expressed after treatment with a drug or compound
Resource: https://clue.io/

Up-regulated or higher (117):
FOXC2, AOX1, KCNJ5, ITPR1, ALMS1, LOXL2, STUM, NABP1, LEPR, ARHGAP22, COPS8, CLN8, CCND2, GTF2E2, ANK1, LINC01565, ARID1A, PACSIN3, PCCB, COX7C, FZD9, ALDOB, OTUB1, PPP6R1, TAX1BP1,
DPT, CRISP1, ANKRA2, HLA-DRA, HOMER2, ABCC8, IL16, CCDC144A, LIG3, ABCF2, EMG1, ATP5F1D, PKP3, APOE, EPS8L1, ARHGAP28, ALOX5AP, CACNG5, TCP10L3, HLA-DMA, EI24, BEST2, KCNJ3, APLNR, NAXD,
PWP1, PRPH, DNAH6, PRX, CALU, ADCYAP1, COCH, AOC3, PNP, C4BPA, APMAP, FERMT2, PNMA2, GCLC, SKIC2, BABAM2, LDLRAP1, PRKCQ, NOX4, DDB1, ARHGAP11A, C1QB, DNTTIP2, C1QA, CA12,
ITGA8, AAK1, EIF4B, CFH, PSEN2, GTF2H2B, ATXN2L, TBC1D1, TANK, GHR, RAB3GAP2, APLP1, WASHC3, CYP39A1, AASS, RAD50, CHRDL1, DCAF11, CLPX, ARHGAP19, SORBS3, EYA2, SYTL2, CIZ1, CUL4B,
DPM2, BAX, COPZ1, MAB21L1, CDC14B, CXCL5, SPAG7, TMEM230, DSG2, NOTCH1, GNB5, ENPP1, KIF20A, NSUN5P1, MIA2, ACAA2, CLU

Down-regulated or lower (152):
GABRG2, EDA, GPR161, B3GALT1, ACSBG1, FTSJ1, WNT7A, CALM1, GART, GNB1, ARL4A, TRAPPC6A, TRAM2, BABAM2, NNT, AURKA, ATP6V1D, ACTL8, CISD1, RPL18, MYL9, CALM3, DNAJB5, FOXA2, RECK,
ACTB, UBE3B, DIMT1, PRKACA, THAP11, G6PC2, STXBP1, RFX5, RPA1, JADE2, DYRK2, PPP1R14B, ANXA2P3, AZI2, ALDH3B1, FPGT, HGF, IHH, PTMA, HILPDA, PKLR, SHB, STK25, CASP3, DUSP4,
LYRM1, WSB2, ADAM5, AKR1C1, MNAT1, RREB1, FMO2, ARHGEF12, RBM6, HNRNPH2, MYBL2, NR2F6, UBE2L6, PDE4DIP, PLXNA1, DLG1, CASP10, ACSL5, SPTAN1, CDKN1C, FERMT2, CYP1A1, UBE3C, ABCC6, ASB6,
ARID5A, CTTN, SOX11, CEP97, SLC38A6, GDI2, DENR, MBNL2, ABHD17A, CALY, ASGR1, FBLN2, SIKE1, HNRNPL, GYS1, FBXO11, ATP2A3, BNIP3L, ETHE1, EIF1, ARPC5, CCL5, C9, NIBAN1, FCGR2C,
FLNB, BIN1, CROCC, MRPL19, REEP4, DOK1, TMEM242, FBN2, EED, ADRB2, SPINK2, RAB11B, SLC3A2, AMH, SSTR3, DTNA, APBA2, C6, PROS1, ELK4, EPRS1, DMP1, EDA2R, EFCAB14, H3-3B,
DLGAP1, VPS72, CABIN1, ANKHD1, ARF1, NAV2, PCM1, CLINT1, CDV3, NR4A2, ELAVL2, CHRNA5, FRZB, COL4A6, ID2, H2AZ2, FABP7, NPEPL1, ASRGL1, CCT5, CLASP2, ATP7A, IRF5, ZMYM2, CAPZB,
SMNDC1, DLK2
